# CRCGN008_HEPG2_24H:O02

Organism: Homo sapiens
Source: Harmonizome dataset Carcinogenome Chemical Perturbation Carcinogenicity Signatures
Set type: small molecule perturbation
Association: gene-small molecule perturbation associations by differential expression of gene following small molecule perturbation
Measurement: gene expression by L1000 assay

geldanamycin 10.0 um perturbation at 24 h in HEPG2 (Carcinogenome)

Increased expression (1000):
P4HA2, DUSP14, UBE2L6, H2BC21, TIMP2, MSRA, CDPF1, FBXO7, CDK7, STIMATE, ABL1, DNM1L, CIAO3, HSPA1A, HSPB1, SACM1L, LOC124907782, FOXO4, CLPX, ANO10, BAG3, BNIP3L, FRS2, FAM20B, GRWD1,
NMU, INPP4B, PRKCD, CYTH1, BIRC2, P4HTM, H2BC12, BLCAP, CEBPZ, TXNL4B, YPEL5, DNAJC28, TNIP1, BPHL, HERC6, ASB7, ATP2C1, USP6NL, USP7, SRC, WASF3, WDTC1, NPDC1, ADAMTS8, EPN3,
TMEM109, FOXJ3, HOXA2, GHR, HMG20B, STYK1, GATA3, ZBTB7C, SGCB, DRD1, HMGCS1, BCO1, ABHD4, TLR3, VAV3, B3GALT2, TP53BP2, AP4E1, CCDC186, TAF13, PTK2, EED, TENT4A, RASAL2, GABPA,
TNFSF18, LGMN, CREG1, P2RY10, ABI1, DGKB, RALGDS, SPAG7, ACOXL, PLA2G2F, PSG2, ZNF675, MMAB, MTRF1L, TCEA2, MYO10, CFLAR, PIK3CA, CFAP43, TWSG1, RALB, HBP1, CBR3, NOX3, HMGCR,
SLC35F5, HLA-DRA, GPATCH8, MED25, UBE2L3, GPR85, KCNA4, TAPBP, LRRTM4, NHERF2, PAK4, POU1F1, RNF19A, AMELX, PAQR5, CRKL, NCK1, SEMA3E, PURG, ZNF214, TERF2IP, BTC, CHAC1, ADI1, TMEM156,
DGKE, BEST2, MBTPS1, SLITRK2, IL36RN, RFX3, TAPT1, ZNF234, ZNF674, IL21R, FEZF2, RAG2, CYP2A13, CD22, NCOA3, SEMA3D, BSG, MYEF2, EPHA3, MYO5A, BMP3, MEAK7, IMPG1, TWF2, AKAP5,
FAM135A, CCDC144A, ANKS1B, SPOCK3, CNKSR2, PTPN21, WDR7, MFSD6, PDE6H, TEX12, PKD2L2, PSMD9, TAS2R7, SLC25A30, USH2A, NDEL1, CIRSR, ATP11B, CACNA2D1, FLT4, IL17F, MLNR, RAD21L1, MCF2L2, GADD45G,
CEP97, SCARB1, ZNF80, IFNA8, ATP6V0C, PDE12, PPM1A, ZNF780B, MAGIX, METTL16, ASIC2, PSG5, ADAMTS20, PDE6C, TIGD6, BAD, ADRB2, TMCO1, HDAC2, ZNG1A, NUDT13, USP53, ZNF585B, EYA3, ZNF345,
IFNA6, ZBTB33, KHDRBS2, CYTH3, PBOV1, CYSLTR1, CARMIL1, ADAMTSL4, PRSS23, IFNA2, VHL, CHERP, ZNF362, TRIM49B, TLL1, ZNF804A, ZNF132, ZNF157, ZKSCAN8, ZNF254, KLRB1, SPRYD7, MROH9, CNTNAP3B, RNASEL,
TRPC5, VN1R1, RFPL1, GNRH1, CFAP68, MED24, CGRRF1, ANO3, KRTAP9-9, CUL2, ZNF407, CD59, ADRB1, GLRA1, KNL1, FOXB1, MAGEB3, SPTLC2, PTTG2, CNTN5, TRPC3, PHKA1, SPO11, AGBL3, IMPG2,
GTPBP10, MKRN1, SCRN3, PPEF2, ZNF391, CABP2, NDUFAF5, KTN1, FRMPD4, FASTKD5, DDR1, CCDC121, IFT54, STS, CRYBA1, CCNA1, MYL7, WDR48, CASC3, GNB5, BTBD7, PTMS, IGF2R, GLRA3, PPARGC1B,
ETV3, GPATCH2L, SPACA1, SCAI, ZNF589, NEU2, PGR, QSER1, P2RX2, FBXO11, GAN, B3GALT5, TBC1D22B, GSTZ1, IKZF2, NSDHL, PAPOLB, RGS20, ECD, GDPD5, SLC35A1, KIAA0408, TBX4, GABRA5, SUV39H2,
CLCN4, KLF8, GEMIN8, GP5, NPHP1, FABP2, ORC4, SKP1, PCLO, CABP5, BMPR2, SARAF, ZNF394, PRKAG2, TMLHE, HRK, ZNF749, VPS50, MS4A2, PRDX5, MTMR7, TXNIP, SETD2, FBXL2, DRD3,
GCM2, USP3, PRKN, MYCT1, C5AR2, PHAF1, SH2D3C, DSTYK, SLC5A7, FOXD2, CHRNB4, PDHX, ITGA2B, DLGAP1, SYF2, IST1, CYSLTR2, SRD5A3, FBXW11, STAT5B, ONECUT1, TBR1, RPE65, THAP9, FETUB,
HTR2C, ADRA1A, CD160, MYLIP, ZFX, IFIH1, YIF1B, ELOA2, TXLNG, ZNF225, MSH4, ZNF460, SSTR2, ZNF350, ZFP69B, OR2W1, OSER1, PACC1, IFT22, NPVF, ADRA1B, GPR18, SYPL1, ACP3, MON1B,
FGF12, IKBKE, SCARF1, MAGEB4, PRTN3, PSG3, ALOXE3, IP6K1, CTNND1, SPSB3, CWH43, NR3C1, ZBTB39, CCDC106, BTNL2, POU6F2, TRIM49D2, FAM204A, MPZL1, ADGB, EDDM3A, ZCCHC10, IFNA5, IL2, ZNF493,
ATG16L1, HAPSTR1, IRX4, PRDM9, IL26, PPARA, ISCA1, FBN2, CDC14A, IDS, TAS2R9, RNMT, GUCA2B, TAF7L, OR2F2, CASS4, ATP1B4, SPICE1, EXO5, YME1L1, STX17, ZNF154, AHDC1, TBX5, SOX18,
LGALS9C, ACACA, KCNV2, CLCA4, NIPAL3, AP3M2, HERC3, PRMT8, GRIA1, HSD3B2, HHLA2, OR3A2, PSMD3, ZDHHC7, JADE2, APOL3, CNOT8, BCL2A1, RYR2, ZXDB, LPAR4, CPLX2, RLN1, F11R, FOXE3,
JPH2, HCRTR1, GRIK1, CD52, ST8SIA2, CAB39L, MGAT4C, SIX3, GPR6, SNX13, ZIC4, PPP2R5A, HRH4, CLDN14, PYGO1, EDDM3B, GABRA3, ZNF37A, SLC15A3, HID1, AMBRA1, MCHR1, SP100, P3H2, TESPA1,
GPR162, PBXIP1, ATG14, ZNF471, BCL7B, ATXN7L3B, LMTK2, KIRREL1, CTSS, DCAF13, MORC1, ANKRD44, GNGT1, GTF2I, ZSCAN2, ZFYVE9, MSTN, MS4A1, RASSF8, XCR1, GNAT3, SORCS3, PKIG, TMOD3, HES2,
CNGB3, CYP11B1, GRM7, ILRUN, GNRHR, NMT2, PRKRIP1, OR2B2, RAVER2, BCL2L11, FAM13C, POLR1D, OR2J2, GNAI1, SMIM29, TEF, DNAJB6, NDST1, KIF24, ZNF81, INHA, ITGB1, SHB, OR2J3, ZNF184,
MED6, DNAI7, NUDT9, KCNB2, UFC1, PSEN2, CLPTM1, TBC1D17, PTPN22, CFHR5, SCAP, EFNA2, MAPK1, B3GALT1, NEUROG2, ATXN3L, MAP3K7CL, LNPEP, ZNF571, PLA2G15, SMARCD2, WDR82, ATP6V0D1, POU3F4, BNIP3,
DRC8, ZNF480, PRKCE, GSC2, SLC28A3, INVS, THUMPD1, TAS2R10, PLCH1, ANP32D, NRDE2, THNSL1, KLHL7, ADCY10, IL3, HCN4, RBMXL2, SUN2, EXT1, ARL6IP5, CTAGE1, OR3A1, RANBP9, FOS, CDK19,
PLP2, CA1, PPARG, ARK2N, SYN3, EXOC6B, TCEANC2, NCK2, PRP4K, ZBTB3, FAABTP, CCR6, ZSCAN12, OSGIN1, RCE1, MC5R, ZNF549, GM2A, SYNPO2L, TFIP11, CEBPD, MMP25, UGDH, PLA2G3, MS4A12,
ZNF286A, TACR1, RAD51B, TXNRD2, ZMYM6, H1-5, CAPN11, STMN3, CTDSP2, SLC2A4, TMEM132A, LCOR, AP1G1, CRISP1, PSORS1C2, CACNA1C, GABARAPL2, ZMYM5, SEC14L4, BBC3, IKZF3, SLC5A4, LAMB4, ZNF155, CLEC2D,
TBC1D15, SPATA17, FOXD3, IKZF5, MYZAP, KIFAP3, CD46, PDLIM1, PDE4D, PF4V1, TNRC6B, GP6, RRAGA, UGT2A1, H2BC17, HUNK, OR7E24, SGTA, MACO1, PEDS1, RRAS2, ROS1, MRPL44, P4HA1, PLA2R1,
GOLT1B, JUP, KLHL4, ALOX12B, UBE2G1, DYNC1LI2, PI4K2A, KLRC4, SCN7A, BANK1, SEPTIN11, PPP4R3B, OXCT1, FLT3LG, SCN2B, TM9SF2, ABCD2, NRXN3, DCAF6, TMEM212, TM9SF3, PPP1R3A, RBMS2, MLEC, VPS53,
MFAP3L, COX16, PITPNM3, KAT6A, MAP3K13, H2BC14, KCNJ13, RAB38, HPCA, LPA, PRDM13, TRAK2, MS4A3, SMG1, CCDC69, CDK17, KCNH6, RIPK1, BIRC3, TGFB1, LBX1, TRIM11, GPX5, KRT24, MARK4,
DIAPH3, SLFN12, HMHB1, PCDHA6, PPIAL4H, ASCL2, OGA, CDY1, POLR2K, ALDOC, ADPRM, SENP7, PARP1, NIBAN1, ZFP64, RTF2, POU4F3, ATP4B, MAGEB1, AGTR2, DEF8, CDKL1, XCL1, CAMSAP1, BDKRB1,
HNF4G, UBE2H, CDK13, BNC1, GPLD1, CDH9, CHN1, SCN9A, UCP1, GCNT4, ANXA11, GLG1, CLXN, ZNF212, TRAPPC6A, IFT74, OR7A10, KCTD20, KCTD7, PRRG4, KCNK13, SLC25A31, CNGA1, FSTL1, EPB41,
CDH8, ARHGAP24, SLCO1C1, SEMA6C, CBX8, CYP2A6, SERPINB13, GRM5, SESN1, NSUN7, GOLGA6B, INSL5, LOC122526780, NETO2, PCBD1, LRPAP1, ATG5, ZNF574, RAB40A, DOT1L, MOB4, ULBP1, ADGRD2, TLL2, CWC25,
LRFN3, PIK3C3, KLHL18, CNTLN, MAX, KCNH1, TRPC4, LARGE1, MGST3, UBXN7, MAP3K8, ASMT, MYH15, TUFT1, KDELR2, GJA9, FUT9, HTR2A, RAB27B, BBX, ARPP21, HSPB3, TFAP2A, BSN, AFF3,
HPGDS, VPS39, FUT1, FSTL4, TBX6, SPTA1, MRPS2, BTN3A1, NACA2, CYP7A1, TRANK1, ZNF343, ANO2, OR2B6, SNAP23, RXFP3, PAFAH1B1, PSG4, POLR1A, ZNF813, AREL1, TNF, SPATA1, ZNF16, EHD3,
NUMA1, XIAP, SCGB1A1, KALRN, FPGT-TNNI3K, PACSIN2, REL, ATP2B3, SDK2, ADAM15, F2RL2, VEZT, FOXN1, CASP7, SERPINB7, ADAM7, APBB1IP, CYP2F1, ZNF442, EMC10, KLHL24, TMED9, SHC1, CA4, RAB11FIP2,
SNX3, CSF1, FGF8, RGPD1, CMKLR2, GRAPL, FPR3, FBXO22, KIAA1549L, ELAC1, GID8, FFAR1, PDIA3, CYFIP1, CDC40, GNA11, ZNF613, LMAN2, GNPTAB, IFNA16, IL7R, OTUB2, TRPC6, ATP6V1D, DTX2,
MAP2K1, OR11A1, ITGB3, COTL1, TMOD2, CCDC28B, EPHA5, NR1H2, PCDH11X, YARS2, COQ8B, GABRG3, EZH2, MCF2, NDUFA5, CALCOCO1, LINC02854, PTPN1, CPM, CD19, OR12D2, MTNR1A, ENTPD2, HYAL4, CYP21A2,
GUCA1ANB-GUCA1A, CDK3, GH2, HIC1, DNAI2, PRICKLE3, AFDN, PGM5, FBXO46, PI3, GNAI3, RDH8, AHNAK, ACE, PLSCR3, NISCH, PIGC, ATP8B3, ADAM18, KCNE1, RHBDL1, CYP11B2, MBTD1, IL1B, MAMLD1,
TAAR5, ELOVL4, FOXL1, TMEM50A, CHD6, UBN1, KRTAP1-3, IFNA1, MAPRE2, DNAJA2, ZNF492, TM6SF1, ZBTB7A, CACNG3, ZNF660-ZNF197, MEST, SP4, PLCH2, GYS2, PSMB8, MAP4, PHC3, SAP30L, EPB41L4A, CAMK2N1,
MDM4, NDP, FBXO40, TRMT9B, ABT1, BDH1, ZNF550, OR7C1, TNFAIP8, NUCB2, CD40, ELK4, TRAF6, RNLS, HS3ST3B1, ZAP70, GPR32, DCSTAMP, UBQLN2, LOC100996750, WASL, MNS1, ABHD5, ETHE1, MTM1,
HPGD, SIM1, MSR1, MYO1D, SCN11A, SMAD4, BCAP31, DNAI4, RALGPS2, BMP2K, CUL3, MYRIP, GPR50, GPR88, LRP12, SPIN2A, OSBP, CACNB3, ATRNL1, DHX8, H2AC19, ZNF112, CRTAM, ARRB1, AANAT

Decreased expression (695):
PPP2R3C, CDC20, CNDP2, ANKRD10, SCAND1, GALE, CDK4, PLS1, ZDHHC6, MELK, AGL, MRPS16, C2CD5, STUB1, MRPL12, DDB2, IER3, ARID5B, ELAC2, TUBB6, NLRP2B, TIMM9, POLR2I, PSMG1, AURKB,
DPH2, DUSP6, AMDHD2, ICAM3, ETFB, RUVBL1, NFKBIA, DSG2, SUV39H1, SLC2A6, CHMP4B, ASCC3, ABCB6, RPIA, SLC5A6, CETN3, INTS3, TLCD3A, CTSL, MYBL2, HEATR1, PAFAH1B3, LSM6, SKIC2, MYC,
PSRC1, HMGA2, CD320, PCK2, ZW10, RPP38, ENOPH1, TXLNA, STAMBP, ST6GALNAC2, ARFIP2, TCERG1, CDK1, ADO, PYCR1, ITGAE, ASF1B, PUS1, RSU1, TSPAN4, TCTN1, GNPDA1, PREB, RXYLT1, PIK3R4,
UBE2A, TSEN2, POLE2, TRIB1, ACOD1, NDUFAF3, AKAP8, SLC37A4, NIT1, ACAA1, GLOD4, FABP5, MSH5, CUTC, NUP85, RPA3, UBE3C, PMM2, ATIC, IPO4, FAM216A, TCFL5, ZMIZ1, DECR1, GAA,
CCDC86, TOPBP1, SRMS, IFRD2, KHDC4, CDC45, EMC9, GFUS, LCMT2, ARHGAP5, OXA1L, OXLD1, CDCA4, GMPPB, LDHD, RMDN1, SHMT1, TRIP13, TEDC2, NFIL3, CPNE3, LAGE3, PPY, DFFA, EBNA1BP2,
MTG1, BBS1, COA4, SLC16A6, RWDD2B, AK6, CCNA2, EXOSC8, ZDHHC24, HEBP1, SPAG4, BCKDK, RAP1GAP, SRP54, ORMDL2, WDR43, CCNH, TIMM10, APEH, FANCI, EAPP, MAT2A, PLEKHJ1, ACY1, ALG6,
NACC2, IDE, SOAT2, PMS1, MCM10, DDX56, MUS81, HJURP, COG4, PSMD10, EGF, RBM15B, POLD4, POLA1, GLRX, FPGS, MTCH2, WDR77, SPG11, DHRS4, MYCBP, ENDOG, ICAM2, BLM, HADH,
ICAM1, MPV17, COPS7A, TOP2A, SERPINE1, HYI, TOR1A, SLC25A10, NIPSNAP1, PAGR1, FANCG, TUBG1, TFDP1, MRPL3, APEX2, AIMP2, CBR1, POLE, TDP1, STX4, ATP6V0B, TBC1D10C, BCS1L, SYNE2, COQ4,
ZNF593, POLA2, MAPK9, CYREN, DHX29, BARD1, RRP9, EXO1, CCDC90B, LIF, ACADM, RMI1, SUPT20H, PPIP5K2, TRAPPC12, SLC25A32, MYLK, TEX30, MAPK13, ECH1, HIRIP3, NOP2, ISOC1, BYSL, LSM5,
TRAPPC4, UCHL5, CENPX, DCK, AKAP11, PIPOX, ALG5, GYG1, CDKN1B, ARHGAP1, CDCA3, AKR7A2, CEBPA, MTERF3, POLR1G, SURF2, FNBP4, TTI1, TIMM17B, RAB20, MSRB1, CARS2, MRPS31, SLC25A11, DPM2,
SNF8, ZBTB35, XPNPEP1, POP5, TCTN3, LOC128966622, DUSP3, PFAS, S100A13, SQSTM1, DAZAP1, MRPL34, EEF2KMT, RBFA, SLC50A1, BRMS1L, MRPL17, HNRNPAB, MDC1, BRCA1, NOLC1, CENPE, CDC7, CAPRIN2, RNF128,
SACS, RFC5, BIRC5, TIMM8B, NUP42, HERPUD1, MDN1, PRR3, MCTS1, HSD17B8, KRI1, MRPL23, WDR12, ABCE1, UROS, TFB1M, HTRA2, HGH1, DHFR, RPS5, TMEM208, PEX10, SEC23A, MRPL57, FIBP,
MCM3, ITGB1BP1, MCAT, UGGT2, NFU1, WDR3, MED13, HAT1, THTPA, SPOUT1, SRRD, SPATA20, MSANTD2, SLC2A8, ALG9, U2SURP, MUTYH, EGR1, ATP5MC1, CTPS1, UBE4A, PPP1R14B, CXCL14, GTPBP6, C1RL,
NAP1L4, CKLF-CMTM1, QTRT1, INTS6, UQCRQ, PDCD11, RRS1, CASP8AP2, RAP1GAP2, CRYZ, GABPB1, RRP12, CEP55, AHR, NEK4, AGAP4, GTF3A, RIOX2, POLR2L, BOLA2B, TNKS2, KNTC1, MRPS7, RFC4, NOP14,
DNA2, SETD3, SDHB, UFM1, AK8, HOOK2, PGPEP1, COL9A3, ZNF239, NINJ2, LOC102724560, MACROD1, MYG1, TBP, CIDEB, CCNB1, XPO1, PECR, CDK2, OIP5, SPDL1, SRSF2, PIGP, RHOB, ZBTB24,
DNAJC13, EBLN2, TPGS1, DPP8, ADSS2, PHIP, RPP25, SUCLA2, DUS1L, TBC1D8B, SIGMAR1, CISD1, NOC4L, IBTK, PDSS1, KEAP1, USP11, AARS1, EIF2B1, ZNF200, ZNF189, UCHL3, GATM, POLR3K, EIF4EBP3,
MYO18A, TAF1D, SEH1L, TRMT13, TMCC1, TRMT2A, NUTF2, GPN3, FARSA, MGP, THAP11, TRIB3, CHAF1A, SPHK1, ABCC5, PNN, DTYMK, PSMB10, PHYH, GMPPA, DCPH1, CFP, FOSL1, CPSF4, AGMAT,
CDKN3, PPCS, MAPK12, PAM16, EEF1E1, URM1, DHRS2, WASHC3, VMP1, TAF9, GOLGA8N, LILRB1, RRP7A, SLC25A13, STK25, ITPRID2, SEPHS1, BCCIP, BTAF1, ZFYVE16, PCYT2, RBBP4, NCAPG2, RPL36A, RNF126,
ENOSF1, PRKDC, TIPIN, ZPR1, MSTO1, DMBT1, PPP3CB, MRTO4, PTBP2, RPS27L, FKBP10, CNOT9, VARS1, OSGEP, SERPINI1, GEMIN2, GAMT, ABCC2, SLC25A46, PRMT3, SNRPG, C5, HACD1, SMC6, ITGA7,
GTF2E1, TP53RK, DVL1, SLC35B1, NECTIN4, GCDH, DSN1, BOLA1, FKBP3, CDCA8, JPT1, YRDC, TOM1L1, SSBP1, PXMP2, CARHSP1, MARCKSL1, ASL, LRP10, KCTD12, ANAPC10, FGFR4, NADK, MRPL58, BTBD1,
CCNE1, DENND5A, SPAG5, TSNAX, MRPL11, ARMCX5, LAMP5, GEMIN6, CYBA, SLC39A4, SUZ12, DHRS7, RNASEH2A, GALK1, UTP11, FN3KRP, GLDC, ZDHHC4, LMCD1, CDK9, ENTR1, CDC6, APPBP2, KCNJ15, NELFE,
MTO1, ASPM, PIGF, RPL26L1, REEP4, MEA1, PPP2R3B, DMXL2, ABHD11, MIS18A, NARS2, ZWINT, CAPN10, DPAGT1, TM2D3, SERPINB1, COQ9, CCDC92, DAPL1, ALDH18A1, CCN2, ATXN2, PRB4, TPP2, SCCPDH,
UBIAD1, WDR73, CUZD1, CCS, FAIM, TASOR2, PUS7, PYROXD1, RRAGD, TMEM147, ACD, STAP2, GATB, ABHD3, GPN2, BOP1, RFXANK, APOLD1, PFKP, SLC20A1, BAZ1A, POLDIP2, ARGLU1, NDUFC1, PSME2,
KHK, MLST8, SDR39U1, KIF15, ELMO3, HSPA14, UBP1, TNFRSF21, MCAM, AP1AR, ATRAID, PEPD, NDUFB1, CEMIP2, GNG5, B3GAT3, UGT2B28, MYL9, MPC1, CPVL, TBL3, CIRBP, ABHD6, IMPDH2, PRSS2,
PPRC1, SLC67A1, PGAM4, CRY1, CEP43, PRH1, CCP110, DCPS, TALDO1, PHC2, TIMM23, NLE1, ANKRD17, HPD, EIF2B5, HIF1A, NUP62, KIFBP, NCAPH, ZNF443, BAG1, PNPO, ZBED5, RGS5, TBC1D31,
GINS1, MICU2, NEFM, MAK16, FES, TMCO6, SLPI, SLC2A9, CUEDC2, ENTPD3, FBXL6, DERA, TASOR, ZNF562, ZNHIT2, CHSY1, MTHFD1, SZT2, BAX, UBR7, BNC2, FXYD6-FXYD2, CD93, PLGRKT, PDGFRL,
SPINK2, ACOX1, PRB2, GSTM3, ATAD2, NCLN, GTPBP3, PAX6, TSEN34, SH3BP2, SNRNP40, VPS35, PSMC3IP, COA3, SOX9, DDX39A, NT5C, POLG2, GET1, S100P, FEN1, ASTE1, IL24, ZNF556, CELA3A,
ALG3, CERS1, COQ6, TUBGCP3, CSTF3, GPATCH2, TM4SF1, FBXO41, LACTB2, FUT8, COX17, PCID2, AP1M2, NAE1, EIF2S1, IMP4, PEX11A, SOX4, UCK2, FILIP1L
